Organism: Homo sapiens
Source: Harmonizome dataset Tahoe Therapeutics Tahoe 100M Perturbation Atlas
Set type: drug perturbation
Association: gene-drug perturbation associations by differential expression of gene following drug perturbation
Measurement: gene expression by RNA-seq

Increased expression (100):
- GAPDH (glyceraldehyde-3-phosphate dehydrogenase)
- FN1 (fibronectin 1)
- NAMPT (nicotinamide phosphoribosyltransferase)
- ITGA2 (integrin subunit alpha 2)
- HSP90B1 (heat shock protein 90 beta family member 1)
- AHR (aryl hydrocarbon receptor)
- HIF1A (hypoxia inducible factor 1 subunit alpha)
- ITGA1 (integrin subunit alpha 1)
- CD109 (CD109 molecule)
- P4HA1 (prolyl 4-hydroxylase subunit alpha 1)
- ELL2 (elongation factor for RNA polymerase II 2)
- TXNIP (thioredoxin interacting protein)
- GPCPD1 (glycerophosphocholine phosphodiesterase 1)
- ERO1A (endoplasmic reticulum oxidoreductase 1 alpha)
- TRIO (trio Rho guanine nucleotide exchange factor)
- HIPK2 (homeodomain interacting protein kinase 2)
- ERRFI1 (ERBB receptor feedback inhibitor 1)
- PTGS2 (prostaglandin-endoperoxide synthase 2)
- CXCL8 (C-X-C motif chemokine ligand 8)
- RICTOR (RPTOR independent companion of MTOR complex 2)
- TPR (translocated promoter region, nuclear basket protein)
- AKAP12 (A-kinase anchoring protein 12)
- ANXA5 (annexin A5)
- FAM13A (family with sequence similarity 13 member A)
- DCBLD2 (discoidin, CUB and LCCL domain containing 2)
- NRIP1 (nuclear receptor interacting protein 1)
- SPAG9 (sperm associated antigen 9)
- HSPA5 (heat shock protein family A (Hsp70) member 5)
- RBPJ (recombination signal binding protein for immunoglobulin kappa J region)
- EREG (epiregulin)
- NRP1 (neuropilin 1)
- PRRC2C (proline rich coiled-coil 2C)
- VEGFA (vascular endothelial growth factor A)
- FTH1 (ferritin heavy chain 1)
- ASPH (aspartate beta-hydroxylase)
- TMEM165 (transmembrane protein 165)
- ZNF292 (zinc finger protein 292)
- NDRG1 (N-myc downstream regulated 1)
- ARRDC3 (arrestin domain containing 3)
- SMAD3 (SMAD family member 3)
- WAC (WW domain containing adaptor with coiled-coil)
- PLOD2 (procollagen-lysine,2-oxoglutarate 5-dioxygenase 2)
- ENO1 (enolase 1)
- GCC2 (GRIP and coiled-coil domain containing 2)
- ANKRD28 (ankyrin repeat domain 28)
- TMEM156 (transmembrane protein 156)
- RPS6KA3 (ribosomal protein S6 kinase A3)
- SFTPA2 (surfactant protein A2)
- OSMR (oncostatin M receptor)
- CEP350 (centrosomal protein 350)
- WWTR1 (WW domain containing transcription regulator 1)
- MCTP2 (multiple C2 and transmembrane domain containing 2)
- SFXN1 (sideroflexin 1)
- FRYL (FRY like transcription coactivator)
- IL6ST (interleukin 6 cytokine family signal transducer)
- GBE1 (1,4-alpha-glucan branching enzyme 1)
- MAP3K5 (mitogen-activated protein kinase kinase kinase 5)
- S100A10 (S100 calcium binding protein A10)
- B4GALT5 (beta-1,4-galactosyltransferase 5)
- PLIN2 (perilipin 2)
- PELI1 (pellino E3 ubiquitin protein ligase 1)
- ABCA1 (ATP binding cassette subfamily A member 1)
- SEC31A (SEC31 homolog A, COPII component)
- SPTBN1 (spectrin beta, non-erythrocytic 1)
- KTN1 (kinectin 1)
- PTBP3 (polypyrimidine tract binding protein 3)
- TXNRD1 (thioredoxin reductase 1)
- ARHGEF12 (Rho guanine nucleotide exchange factor 12)
- OGA (O-GlcNAcase)
- FAT1 (FAT atypical cadherin 1)
- CAPN2 (calpain 2)
- CAB39 (calcium binding protein 39)
- SCAF11 (SR-related CTD associated factor 11)
- MINDY2 (MINDY lysine 48 deubiquitinase 2)
- MAP3K9 (mitogen-activated protein kinase kinase kinase 9)
- MYO6 (myosin VI)
- GOLGA4 (golgin A4)
- MAP4K4 (mitogen-activated protein kinase kinase kinase kinase 4)
- PELO (pelota mRNA surveillance and ribosome rescue factor)
- CTNND1 (catenin delta 1)
- FNBP1 (formin binding protein 1)
- GPBP1 (GC-rich promoter binding protein 1)
- KMT2E (lysine methyltransferase 2E (inactive))
- HS2ST1 (heparan sulfate 2-O-sulfotransferase 1)
- PIP5K1A (phosphatidylinositol-4-phosphate 5-kinase type 1 alpha)
- MKI67 (marker of proliferation Ki-67)
- CDCP1 (CUB domain containing protein 1)
- MARCHF6 (membrane associated ring-CH-type finger 6)
- PPFIBP1 (PPFIB scaffold protein 1)
- LMAN1 (lectin, mannose binding 1)
- MARK3 (microtubule affinity regulating kinase 3)
- KMT2A (lysine methyltransferase 2A)
- SNX9 (sorting nexin 9)
- DSG2 (desmoglein 2)
- SPATS2L (spermatogenesis associated serine rich 2 like)
- RNF145 (ring finger protein 145)
- NPC1 (NPC intracellular cholesterol transporter 1)
- FOXO3 (forkhead box O3)
- EPRS1 (glutamyl-prolyl-tRNA synthetase 1)
- DENND5B (DENN domain containing 5B)

Decreased expression (100):
NRG1, TMSB10, IFI27, PTMA, CYP1B1, MT2A, S100A6, GLIS3, INTS6, VCL, AEBP2, TPT1, RPL9, ZSWIM6, EGR1, ACTG1, HNRNPH1, SYT1, HNRNPA2B1, LOC102724023, RPS21, LY6E, RPL26, ENO2, MAML2,
POTEF, TBC1D8, P4HB, PLCB1, ACTN4, MCL1, ZFP36L1, S100A9, KCNQ5, DPYD, RPS19, SOX4, TNS3, TSHZ2, NPM1, RPS23, SLC38A2, EFNA5, IFI44L, RPL28, SOX5, CCDC138, FAM20C, RPL37A, COXFA4,
RPL35A, MRPS6, EIF4A1, CADM1, FOSB, ASTN2, UBASH3B, RPL34, SPDYA, ABR, SERPINE1, WSB1, RPL19, CLIC4, TGFB1, TRA2A, STC2, CTSD, PRH1, FOS, RANBP17, STAT1, HLA-B, MIDN, RPL11,
MT1X, TMBIM6, DDX5, RPS3, EIF4G3, RPL31, KRT81, SEPTIN9, LRMDA, PABPC1, CFAP44, CRK, SIPA1L1, SCD, LPCAT1, CYBA, UQCRB, TMED9, LMNA, RPS8, NTN4, PRKCA, ATP5F1B, DNAJA1, HLA-A

Gene list: Thymol_SW 900
Thymol perturbation in SW 900 cell line (Tahoe Therapeutics)
